# XRN1

Organism: Homo sapiens
Source: Harmonizome dataset LINCS L1000 CMAP CRISPR Knockout Consensus Signatures
Set type: gene perturbation
Association: gene-gene associations by differential expression of gene A following perturbation of gene B
Measurement: gene expression by L1000 assay

5'-3' exoribonuclease 1. This gene encodes a member of the 5'-3' exonuclease family. The encoded protein may be involved in replication-dependent histone mRNA degradation, and interacts directly with the enhancer of mRNA-decapping protein 4. In addition to mRNA metabolism, a similar protein in yeast has been implicated in a variety of nuclear and cytoplasmic functions, including homologous recombination, meiosis, telomere maintenance, and microtubule assembly. Mutations in this gene are associated with osteosarcoma, suggesting that the encoded protein may also play a role in bone formation. Alternative splicing results in multiple transcript variants. [provided by RefSeq, Sep 2013] (NCBI Entrez Gene Database, 54464)

Increased expression (250):
SFRP1, CRISP3, PROM1, PDZK1IP1, PKD1P1, DNMT3A, NPIPA1, JMJD6, TFPI2, BRD4, SVIL, MICAL1, AZGP1, UBR4, GOLGA8A, CXCL1, TATDN2, COL9A2, LTF, H1-0, G0S2, ANKRD11, CTSA, KLHL21, LCN2,
CROCCP2, ELANE, CXCL5, PILRB, APOD, MX1, IRS2, PFKP, HIP1R, LYST, AZU1, CTSG, CKAP4, ANO10, ACSL1, CUX1, RNF167, RORA, MLXIP, LTBP2, ZZEF1, SLC7A1, ACADVL, USP47, NBPF10,
HERC6, LONP1, MACF1, POU2AF1, UPF2, CITED2, PRKCA, GNA11, RABEP2, INAVA, PMP22, KDM5D, S100A12, NIBAN1, PRKRIP1, CSGALNACT1, LPIN1, STX1A, TCN1, YBX3, AKAP8, PCDH9, NAV2, PDPK1, MGRN1,
IFRD1, QPCT, FAM117A, CXCL13, TGM2, SMTN, NCOR1, STAT1, NFKBIE, GARS1, MMP9, EEF1A2, AP3D1, KLHL24, PIEZO1, RRP12, HNRNPA1, CADPS2, MAPKBP1, SMG7, TNFRSF10B, RNF40, MICALL1, GLS, CLIP2,
MMP7, DMPK, MLPH, NELL2, FLNA, TLE4, DNAJB2, HGS, IGF2R, QSOX1, GOLGB1, PIK3CD, GLOD4, MINK1, ARID1A, SPATA20, KDM5A, CHAC1, USP24, ABL1, SLC6A8, STUB1, MAP4K4, HMOX1, MAF,
PACSIN2, ADGRG6, FNDC3B, ARID4B, SRRT, PAEP, DDX42, FAM50A, TSC2, MGLL, TOX3, COL4A5, PRUNE2, OSBPL10, TAP1, MARF1, NVL, BCR, TSPYL5, TNFAIP3, ZC3H12A, PIK3R1, COL15A1, PPP1R1A, DBN1,
PRPF8, TUG1, SETBP1, SLC25A36, MYH9, HERC2, CTPS1, CCNL2, PKD2, KYNU, SEMA3C, ULK1, TPP1, CDA, ATF7IP, TMX4, AACS, KLC1, CEP350, HERC5, ATG2A, GRWD1, FOXJ3, NFIC, PYGB,
SIK3, TBX3, EIF3B, MAPK8IP3, DST, GTF3C1, TGFA, MPO, MTCL1, CLASP1, ARGLU1, EIF2AK3, DNMT3B, CXCL8, ZSWIM8, SAFB2, VCL, STC1, NSMF, CEMIP2, NBEA, KDM6B, TRPM4, SPON2, GABBR1,
POLR3E, RUBCN, BST2, ARHGEF18, AKAP9, PPP1R15A, CLCN7, RERE, ITGA3, ZMIZ1, TGFB1, NDRG1, TLE1, RBM26, NOP2, EXOC7, PLK2, SEC16A, SRPX, FUS, PSPC1, CDC34, XAF1, MKNK2, TULP4,
GABARAPL1, NEAT1, ESYT1, RSRC2, COL9A3, KDM3A, COL16A1, APBA2, FHOD3, SYNE1, SERPINB2, ALDH1A3, NCOA1, ZEB2, CHFR, RBCK1, EP300, ZNF281, FAM13A, GRB10, CDCP1, TNIK, RRAGC, CHD8, FKBP11

Decreased expression (250):
GSTO1, RGCC, MRPS16, ADIRF, POLE2, RPA3, FAM107A, TMEM14A, SPON1, CXCL14, ID3, CLIC5, RNASE1, EVI2A, TXNDC9, CLU, DMAC2L, CD52, ID1, SPARCL1, GJA1, NNMT, PBK, RBX1, TMEM14B,
COMMD10, RBM3, MSLN, SCGB2A1, ACOT13, NDUFB6, PCLAF, LSM1, ADI1, DOK5, VBP1, SKP1, PEX2, TMEM176A, COX7A2, GGH, CETN2, PPA1, TMEM176B, COMMD8, NDUFB5, MAT2B, NAT1, ARL3, ITGB3BP,
HSBP1, HSD17B6, CLDND1, RGS10, EMP1, BEX1, NEDD9, FABP5, SNRPG, MAD2L1, PTPRN2, VSIG4, HOXB2, EAPP, ASF1A, FOLR1, TIMM8B, ADH5, RPRD1A, METTL5, MRPL13, GAPDH, HOPX, CD48, MRPL39,
TMEM126B, RNASE6, CNIH1, S100A2, CHEK2, MOCS2, CDKN3, ECI2, HOXB7, LRRC17, PSMA6, COX7B, PFDN5, TPRKB, TSPAN6, GINS2, ANXA1, SAR1B, PLPBP, PSMA3, DUSP11, ANOS1, NUP37, C3, HOXB6,
SCD, KRT5, ACTA2, KRT13, GPX2, CFI, DKK1, LYPLA1, SELENOP, GMFG, AQP4, APOC1, NUDT21, MECOM, GEMIN2, SCRG1, ZNHIT3, DCK, BCCIP, CHMP5, MRPL42, LPAR1, TXN, NPY1R, COXFA4,
TAF9B, ERCC4, CRYZ, TCF21, MED28, CAPZA2, CCNA2, COX5B, ATP5F1C, LMBRD1, TMEM50B, HSDL2, TXNL1, NDUFB1, GLO1, ABCD3, SLC15A2, MNAT1, RSL24D1, PSMD10, GPRC5A, IGFBP2, PRDX4, FDX1, MRPL48,
CP, GTF2H5, PLEKHF2, CCNC, RAPGEF5, CASP2, MPC2, PDCD10, FXYD3, MRPL17, CXADR, GLUL, ME2, LAGE3, AK4, CLCA4, ICAM3, GPX3, HIGD1A, HEY1, HPF1, RIDA, PRIM1, CGRRF1, SERPINA1,
MSR1, GABARAPL2, ADK, TAGLN2, CIAO2B, TBCA, NIF3L1, CEL, SMIM8, DCTN6, CCNB1, ID4, GLRX3, TMSB15A, MSMO1, RCN2, SIVA1, TPGS2, TMPO, VRK1, NDP, EMX2, POLB, RGS4, NDUFA8,
PRDX3, AMH, CCR5, CEMIP, NDUFA7, APOO, MRPL22, ANXA2, C1GALT1C1, ARPC5, MAGEH1, SUMO3, ADD3, CD9, RPL39L, COPS4, DLGAP5, PIN1, MCTS1, FGFR3, FAM162A, TLR4, VSNL1, IER3IP1, EFCAB11,
EIF2S3, PTTG1, NSL1, RFK, RPP30, PUDP, ACYP2, GPM6A, TM9SF3, MUC16, MAP2K6, CYB5A, HPRT1, LGALS3, ESR1, PFDN4, MED6, SDC2, GFAP, RMI1, CCNB2, DCTN3, PSMA2, OIP5, KLF5

Link: https://ncbi.nlm.nih.gov/gene/54464
